# TCF7 KO MOUSE GSE20754 CREEDSID GENE 3010

Organism: Mus musculus
Source: Enrichr library TF Perturbations Followed by Expression
Set type: genes differentially expressed after knockdown, knockout, mutation or overexpression of the named gene
Resource: http://www.ncbi.nlm.nih.gov/geo/

Up-regulated or higher (194):
Cox6b1, Cox20, Id2, Epsti1, Hcls1, Spn, Sod1, Cd8b1, Mrps18c, Cul3, Klrk1, Klrg1, Itgb1, Rny3, Sdhc, Eif4g2, Tespa1, Septin11, Pnisr, Actr3, Jak1, Bag1, Sppl2a, B2m, Serinc3,
Klhl6, Ube2i, Ctsd, Sympk, Hnrnpa2b1, Fth1, Prkar1a, Mir346, Stk17b, Emp3, Krtcap2, Gnb1, Lgals1, Calm2, Osbpl3, Srsf5, Atp1b3, Cdc42, Luc7l2, Chd3, S100a6, Stmn1, Myl12b, Gabarap, Actb,
Myl6, Pcna, Anp32a, Ikzf3, Adgre5, Csde1, mt-Co2, Ywhaz, Fxyd5, Ly9, Tyrobp, Tpm4, S100a4, Rap1a, Ccr2, Sppl3, Mbnl1, Hnrnpul2, S100a10, Arhgap26, Cd8a, Trgv2, Mark2, Arf6, Arhgdib,
Rap1b, Serbp1, Zeb2, Ahnak, Selenow, Atp2b1, Ptprc, Dnaja1, Klf2, Lsp1, Rnasek, Sh3bgrl3, Ube2d3, Cst3, Vim, Picalm, Rhoa, Hnrnpm, Luc7l3, Actg1, Kcnj8, Anp32b, Rap2c, Sumo2, RNA28S5,
Capza1, Samhd1, Ywhae, Nrdc, Hnrnph3, Il18rap, Rap2b, Wbp1l, Cd2, Hnrnpf, Cd53, Cd47, Hmga1, GVINP1, B4galt1, Tm6sf1, Ptp4a2, Txnip, Satb1, Cxcr6, Ostf1, Rad21, Bnip3l, Ppp1r12a, Gzmb,
Baz1b, Cd52, S1pr5, Laptm5, Prkch, Tpt1, Scarna17, Itm2b, Ccl5, S100a11, Hnrnpd, Klrc1, Atp5mc3, Sptssa, Arl1, Msn, Krtap5-3, Arpc2, Rn7sk, Myl12a, Morf4l1, Il12rb2, S100a9, Kdm5d, Ywhaq,
Srsf2, Chmp4b, Krtap17-1, Ddx3y, Cd3g, Ptma, Atp5mf, Tmsb10, Thy1, Hspa5, Klrd1, Tmsb4x, Slamf7, Actr2, Ddx5, Sub1, Arl6ip1, Sp100, Gzma, Ube2z, Hsp90b1, Tram1, Il18r1, Plek, Fyb1,
Cd48, Cmpk1, Il2rg, Gtf2a1, Selplg, Cd3e, Hnrnph1, Cfdp1, Mir483, Cx3cr1, H3f3b, Rras2, Gnai2, Lcp1, Sytl2, Malat1, Pdcd4, Nkg7, Gimap4

Down-regulated or lower (319):
ADSS Aim2 Arhgap15 Arpc3 Atp11b Atp5f1e Atp5if1 Atp5mc2 Atp6v0e Bcap29 Bola2 C1qbp Camta1 Casp1 Cblb Ccdc38 Ccnl1 Cct2 Cct5 Cd27 Cd28 Cd3d Cd69 Cdk19 Cetn3
Chd4 Clec2d CMAHP Cnot6l Cox17 Cox7a2l Ctss Cxcr3 Cyb5r4 Cyrib Dars1 Dcaf12 Ddx3x Dennd4c Dgka Dipk1a Dkc1 Dnajb1 Dnajb9 Dnajc3 Dnajc7 Dnttip2 Dock8 Dpp4 Dtd1
Eef1a1 Eef1b2 Eef1g Eef2 Eif3e Eif3f Eif3h Eif3k Eif3m Eif4a1 Eif4b Emb Emg1 Eomes Etfa Fam111a Fau Fbl Fcf1 Fis1 Fosb Gas5 Gbp4 Gimap6 Gnl3
Gpbp1 Gpr183 Gspt1 Gstp1 Gtf2b Gtf2i H4c1 H4c12 H4c3 H4c4 Hmgn2 Hnrnpa1 Hsd17b10 Hsp90aa1 Hspa1b Hspa8 Hspa9 Hspd1 Hspe1 Huwe1 Ifi27 Ifit3 Igbp1 Ik Il7r
Impact Impdh2 Irf2 Jun Kdm6a Klf6 Kmt2a Larp1 Leprotl1 Llph Lsm3 Lsm7 Ltb Malsu1 Map3k7 Mat2a Mbd2 Mdn1 Metap1 Mgst2 Mif Mix23 Mrpl23 Mrpl39 Mrps33
Naca Ndufa10 Ndufaf2 Ndufb6 Nlk Nme1 Nme2 Myc Nop53 Nop56 Nop58 Npm1 Nr2c2 Nsa2 Nsg2 Nudc Ogt Ost4 P2ry10 Pa2g4 Paip2 Park7 Parp8 Peli1 Pfdn5
Phpt1 Pigq Pin4 Pnrc2 Polr2g Polr2h Ppp1r11 Ppp1r14b Ppp2r2a Ppp2r5a Prpf39 Prpf40a Prrc2c Psma1 Psma7 Psmb1 Psmb9 Psme1 Ptp4a1 Rabggtb Rack1 Rad50 Ranbp9 Rapgef6 Rars1
Rbm3 Ric8b Rnf167 Rnf4 Rock2 Rpl10 Rpl10a Rpl11 Rpl12 Rpl13 Rpl13a Rpl15 Rpl17 Rpl18 Rpl18a Rpl19 Rpl21 Rpl22l1 Rpl23 Rpl23a Rpl24 Rpl26 Rpl27 Rpl27a Rpl28
Rpl29 Rpl3 Rpl30 Rpl31 Rpl35 Rpl35a Rpl36 Rpl36a Rpl37 Rpl38 Rpl39 Rpl4 Rpl41 Rpl5 Rpl6 Rpl7 Rpl7a Rpl8 Rpl9 Rplp0 Rplp1 Rplp2 Rps10 Rps11 Rps12
Rps13 Rps14 Rps15 Rps15a Rps17 Rps18 Rps19 Rps2 Rps20 Rps21 Rps23 Rps24 Rps26 Rps27a Rps28 Rps29 Rps3 Rps4x Rps5 Rps6 Rps7 Rps8 Rps9 Rpsa Rsrc2
Rtcb Runx3 Sec11a Sec22b Sell Sem1 Serp1 Sesn3 Sidt1 Slamf6 Slc38a2 Slc3a2 Smc4 Smc6 Smg1 Snhg5 Snora23 Snora24 Snora31 Snora33 SNORA3A Snora44 Snora61 Snora75 Snord104
Snord14d Snord14e Snord22 Snord47 Snord49b Snord57 Snrpd2 Snrpd3 Snrpe Spcs2 Srpk1 Srrm2 Srsf6 Ssh2 Stat1 Stk38 Syngr1 Tab2 Taf10 Taf1d Tbc1d8 Tbca Tcf7 Tnfsf8 Tob1
Tomm7 Top2b Tra2b Trim44 Trmt112 Tsr1 Uba52 Uqcrh Use1 Utp3 Utrn Wdr43 Wdr83os Wwp1 Xcl1 Xist Yeats4 Yy1 Znhit6

Study: GSE20754
